GSE110673,GSE110674 1 V 3 GLUCAGON MOUSE
Mus musculus, Enrichr library RummaGEO DrugPerturbations 2025

Study: GSE110673, GSE110674
Set type: genes differentially expressed after treatment with a drug or compound
Resource: https://rummageo.com/

Up-regulated or higher (8):
Gngt1, Fam181b, Cracd, Bfsp1, Nlrp5, Prdm12, Tex35, Gad2

Down-regulated or lower (6):
Dpyd, fh, Hsd17b14, Oat, Tssk3, Wfdc12
